# CPC006 HCC15 6H-artesunate-10.0

Organism: Homo sapiens
Source: Enrichr library LINCS L1000 Chem Pert
Set type: genes differentially expressed after treatment with a drug or compound
Resource: https://clue.io/

Up-regulated or higher (76):
PTMA TM9SF1 KLF2 IL12A ACD INO80B TJAP1 RELB GCLC CCDC30 NPRL3 PATJ OR10J1 SHTN1 TCTN1 GJB3 FBXO9 IFNA14 TFPI NCR1 PPIA SOS2 CXCR5 LDAH MARS1
IMPG1 UCP3 OSBPL7 NRTN TAPBPL ZNF329 FERMT2 TRIB3 NRIP3 PCLAF RABEPK SFRP1 ABI2 DEFB1 COPS7B ITPR1 PPFIBP2 NR0B2 KRT4 HUNK ATXN10 NPR1 HMGA2 GAPDH KCNMA1
INTS9 NPHP4 NR4A3 KRT31 NR0B1 CEP76 MRM2 LSM14A POLR2I BZW1 HACL2 BTF3P11 CYP2E1 VAMP1 HMBS KIAA0509 FOXM1 P2RY2 JAG2 MEAK7 TMEM106C CASP6 TBC1D1 GNG5 RGS9
PRPF18

Down-regulated or lower (33):
ALDH6A1 AP1M2 APOC4 ARHGAP25 ARRB2 ASAP3 ATF4 ATXN7L1 BBX BLK CASP10 CBL CDKN2D CETN3 CIB2 CLDN7 DCAF8 DHRS12 DKK3 DNAH17 DNASE1L1 DRD1 ESS2 HCG4B HEG1
MYDGF MYLK NRIP1 PLEKHJ1 RMC1 RSRP1 TIMELESS TOR1A
